Organism: Homo sapiens
Source: Harmonizome dataset CM4AI KOLF21J CRISPRi Gene Perturbation Atlas
Set type: gene perturbation
Association: gene-gene perturbation associations by differential expression of gene A following perturbation of gene B
Measurement: gene expression by RNA-seq

Increased expression (279):
SCARA5, IGFL4, SPINK1, TNFRSF6B, ADRB2, DGAT2L6, MBLAC1, ELMO3, HYAL3, PZP, ADTRP, SGPP2, PTAFR, SLC26A4, AKR7L, PROKR1, SLC22A11, TAS2R5, COX4I2, TMPRSS11D, HRH4, HMGCLL1, CD6, CFAP74, HTR6,
SLC6A3, RP1L1, PROKR2, LMO2, ADAM33, MT1HL1, NPIPA8, GNRHR, ADH4, SP5, MYL5, TPPP, CHRNA10, HES2, GAD1, SPAG8, FAM9C, UPP2, SHD, ACVRL1, IFIT1B, GRIA2, SHCBP1L, TAL2, SLC23A3,
TRIM73, SERF1B, BRINP2, BIRC7, RGL4, PTGER4, NLRP10, RGPD1, NPY, ACOT1, CATSPERH, LOC112694756, FYB1, CCDC9B, PYCR3, SPATS1, SAPCD1, MCHR1, BNC1, GIPR, TMPRSS5, TRIM34, WDR64, GASK1B, CFAP157,
CFAP141, SPMIP4, CIROZ, TMSB15C, TEX53, PNMA6F, FAM240A, LRRC8C-DT, SPMIP3, CIMAP1B, CPHXL, FNDC11, TERB1, OR52E4, GPR37L1, IMPG2, NR1I3, CD79B, LIX1, CKM, ACTA1, SCN10A, GLYCTK, TNFRSF1B, IRF5,
LTBP2, DMP1, PCDHA5, CACNG2, RBM44, PGA5, BST1, REP15, CLEC6A, UBE2QL1, PRDM7, CSAG3, LTA, MYO18B, WNT9B, STARD6, IL1R1, VCX3B, PCDHA2, MIXL1, KRT12, PIH1D2, ETNPPL, CLRN1, CDHR5,
HPX, TDRD10, SERINC4, MAB21L1, C2CD4B, LMOD2, MUC16, GRK1, HTR1E, CDC20B, MPZL2, ACE, TBPL2, PCDHGB1, CCDC158, CTF1, KCNK7, ZSCAN4, KCNA6, LCNL1, CERS3, SERPINA6, MS4A1, FAT2, MYH7B,
MYADML2, GPR146, C11orf42, KCNA2, KCNA7, MEIS1, CASQ2, CNR1, OR52N2, CTSF, AGAP2, MORN5, IL19, IL18, ANKS4B, F10, TEX12, KLK8, CHRNA6, ABCB1, OCM, CRYBA4, CRYBA1, PHOX2A, IL23A,
GFY, IL32, TAS2R46, PPP1R3A, TGM6, NELL1, CLCNKA, LRRC31, LAMP3, DEFB134, ZNF404, KIAA2012, PRSS22, CYSRT1, RASGRF1, FXYD2, EYA4, GALP, DBH, ANKRD30B, MS4A12, AOC1, PXT1, FUT3, FGF9,
TMEM150B, FRS3, PSORS1C2, ARMCX6, AOC3, SPATA12, TNNC1, SLC14A2, RBM24, LAG3, ISM1, CCDC200, TRMT112, AKIRIN2, FBXO42, EPC1, PTRHD1, NOP56, C6orf163, RAE1, SLC4A10, BCAN, MRAP2, CEBPZOS, ATP5MC3,
ANKRD11, MCRS1, MEAK7, CEP76, ATXN7L3B, RASD2, SNRPD3, H4C6, CUL7, CFAP92, ENO1, C16orf95, PDLIM7, GOLGA8A, NDRG2, CNKSR1, EDEM2, ADGRL1, MTERF1, MAD2L2, NAB1, RPS5, RPL8, RBM8A, MFHAS1,
ZNF581, NR3C1, ZKSCAN4, TM7SF2, FTH1, PIK3R4, RSRC2, ZDHHC4, PRAF2, SEPSECS, POLK, HMGN1, TPMT, LNP1, APEX1, POLR1E, CCDC171, BLOC1S5, KANSL1, SMAD7, ERCC6L2, PAXBP1, BAG1, TTC19, SLC25A17,
DOCK11, PLPBP, NDUFA1, ZNF20

Decreased expression (138):
ZNF641, C1orf94, ASB6, HSD17B8, CCDC40, NCAN, SLC39A13, PLK3, CFAP418, IL6ST, SAPCD2, AGBL1, DNAH1, F13A1, LIMS2, LCMT2, NTSR1, ATP8B4, ARHGEF38, TNC, ZNF774, BGLAP, ZNF324, ATG4A, ACTRT3,
LDLRAP1, PLA2G10, NOXRED1, TM6SF1, MADCAM1, GOLGA6C, CALB2, TCIRG1, PKHD1, PGLYRP1, PLCD4, GOLGA6L10, DENND2D, APBB3, ZEB1, SCN1A, SLC4A3, H2AC13, VPS72, RUBCNL, PROCR, TECPR1, ARHGEF16, EIF1AD, CYP11A1,
ZDHHC23, TMEM160, SYCE2, GLT8D2, ACBD6, CYTL1, DHRS4, ANXA3, IL13RA1, RABEP2, RIMKLB, RUMY4, ADAMTS8, MYO6, GTF3C4, MSN, HELLS, CISD3, RNF20, LAD1, SPRY3, ZNF425, MCM3AP, DCHS1, DCBLD1,
MFSD2B, PTPRR, SGMS2, ID4, NRXN3, NEGR1, IGLON5, LNX2, LEO1, TIMM23B, PRXL2A, GTF3C5, SEPTIN6, WDR20, ATG2B, BOC, ZBTB22, ZNF17, SLC26A5, DEDD, CRAT, TMEM196, PSMB9, TBC1D25, ATP5F1C,
CENPVL3, GRM5, GTSE1, TBC1D7-LOC100130357, LRRK1, WWP1, BLM, GOSR1, PPP1R21, GRID2IP, MYO18A, BTG3, CACNB4, NCAPH2, IMMP1L, ATG4B, ZNF510, SPTBN1, TRAF6, RGS5, BORA, PRMT2, PGAP4, ZNF451, DYRK1B,
TSC22D4, SCN4A, H2BC17, FOXB1, SLC16A13, ABHD17C, COA1, ASTN1, EP400, PHACTR1, UCK2, PLEKHB2, DENND4B

Gene set: ESS2
ess-2 spliceosome associated protein (NCBI Entrez Gene Database, 8220)
